Organism: Homo sapiens
Source: Enrichr library Microbe Perturbations from GEO
Set type: genes differentially expressed after infection
Resource: http://www.ncbi.nlm.nih.gov/geo/

Up-regulated or higher (292):
AARS1 ABCG8 ABL2 ACTR10 ADAMTS6 AKAP12 AMOTL2 AOX1 AP1AR ARHGAP29 ARHGEF38 ASCL1 BCAR3 BEST1 BIRC3 BLOC1S6 BLTP3A BTG1 C1S C6orf141 C9orf72 CALCOCO2 CAMLG CARS1 CASP3
CATSPER2P1 CC2D2B CCDC59 CCL26 CCNG2 CD55 CD9 CEBPB CEBPG CEP57 CFAP69 CFHR4 CHAC1 CIAO2A CLIC4 CNST CREB5 CREBRF CSGALNACT2 CTH CTXN3 CXCL8 CYLD CYP4Z2P DDIT3
DDIT4 DDIT4L DPY19L2 DUS4L EFL1 ENTPD7 ERRFI1 ESM1 FAM167A-AS1 FAM221A FBXO32 FBXO8 FFAR2 FILIP1L FLJ11292 FLJ32742 FLJ40453 FOXD1 FXYD1 GADD45A GARS1 GAS2L3 GK GRAP GRB10
GRIA2 GTPBP10 GTPBP2 GYPB HAS2 HBP1 HERPUD1 HES3 HIVEP2 HKDC1 HNF4G HP HSPA13 HSPA7 IFRD1 IMPA1 ING3 IRAK2 ITGA2 ITGA8 JMJD1C KCNK1 KDM4A KDM7A KLF5
KLHDC2 KLHL24 KRTAP2-3 KRTAP4-3 LAMA1 LCE2D LCMT2 LGALS9 LINC00693 LIPT1 LMO1 LMO4 LOC100128653 LOC100131796 LOC100132014 LOC149373 LOC441956 LRATD2 LRGUK LRRTM1 LRRTM4 LURAP1L LY96 MAGEH1 MCTP1
MED6 MIR103A1 MIR184 MIR485 MIRLET7F2 MMP1 MMP10 MMP3 MNAT1 MOGAT2 MOS MOSPD2 MPEG1 MREG MTHFD2 MYO1A N4BP2 NAV2 NCOA7 NFKBIA NIPAL3 NLRP10 NLRP9 NR1D2 NUP54
OLFML1 OPTN OR10Z1 OR12D2 OR51G1 OR51Q1 OR52K3P OR5A1 OR6B2 OSER1 OTOP1 PAGE4 PCAT4 PCDHB17P PCK2 PCMTD1 PDCD1LG2 PDCD4 PDE6G PNPLA8 POU5F1B PPP1R15A PPP1R3B PRG3 PRICKLE1
PSAT1 PSG3 PSPH RAB42 RASGRP3 RB1CC1 RECQL RHBDD1 RIOK3 RIT1 RMND5A RNF125 RNU1-28P RNU2-1 RNU4-1 RNU4-2 RNU4ATAC RNU5A-1 RNU5B-1 RNU5D-1 RNU5E-1 RNU5F-1 RNU6ATAC RRAGC RSL24D1
S100A5 SARS1 SAT1 SCARNA1 SCARNA10 SCARNA13 SCARNA22 SCARNA5 SCARNA6 SERINC1 SERPINB3 SESN2 SETDB2 SGTB SIGLEC16 SKIL SLC7A11 SLC7A5 SLC9B1 SLFN5 SMIM19 SNAI3 SNAPC1 SNORA14A SNORA16A
SNORA20 SNORA22 SNORA23 SNORA28 SNORA38B SNORA3A SNORA52 SNORA80E SNORD113-3 SNORD115-25 SNORD116-6 SNX24 SOAT1 SPANXN3 SPDYE3 SPRY2 STX12 STX3 SULF2 SYF2 SYT14P1 SYT3 TAF13 TARS1 TBC1D15
TBC1D23 TCP11L2 TES TIFA TMEM161B TMEM78 TNFAIP3 TRIB3 TRIM31 TRIM72 TRPA1 TRPM1 TSBP1 TSC22D3 TSLP TTC41P TUBE1 UAP1 UGCG ULBP1 USP32 USP51 USP53 VN1R4 VTRNA1-1
XBP1 XCL1 XCL2 XPOT YARS1 YEATS4 YPEL1 YPEL2 YPEL5 ZAP70 ZBTB43 ZFAND1 ZNF165 ZNF23 ZNF267 ZNF622 ZNF705A

Down-regulated or lower (308):
ABCA2, ABCB6, ABCC2, ABCG4, ACD, ADCY10P1, ADGRL1, AKAP5, ALPP, AMIGO3, ANKRD13C-DT, ANKRD16, AOC2, AOPEP, ATP13A1, B3GNT1, BAG3, BCORP1, BTLA, C1QTNF9B, C20orf96, C6orf136, C6orf163, CA5BP1, CAVIN3,
CBX2, CBX6, CCDC142, CDCA3, CDKN1A, CEP170P1, CHDH, CIART, CLDN6, CLEC4E, CLN6, CLTC-IT1, CMTM7, CNTROB, CPEB2, CPNE4, CRTC2, CRYGD, CSAG1, CXCL5, CYP2F1, DEFB126, DEFB134, DIPK2A, DIXDC1,
DLEU2, DNAJB1, DNAJB4, DRICH1, DYNC2I1, DYNLL1, EBLN2, ECH1, EEIG1, EEPD1, EFHD2, EFNA3, EGR3, EIF4ENIF1, ENTREP3, ERC2-IT1, ERF, ESRP2, FAM78A, FAM89B, FASN, FBXL12, FCRLA, FHOD1, FLG2,
FLJ13744, FLJ37201, FLJ44124, FSCN1, G6PC3, GAFA3, GAGE2E, GBA1LP, GLB1L2, GLCCI1, GNB3, GP1BA, GPR137, GPR155, GPR75, GSTM1, GVINP1, H2AC12, H2BC10, H2BC12, H3C1, HIGD2A, HILPDA, HOXA4, HOXB5,
HOXB6, HOXC10, HOXC5, HPDL, HSP90AA6P, HSPA1A, HSPA1B, ICAM3, ID1, ID3, IFITM2, IFITM3, IL17RB, INE1, INTS15, IPO13, ITGB1BP2, JMJD6, KITLG, KLHL14, KLRA1P, KRTCAP2, LINC00328, LINC00852, LINC01356,
LINC02905, LOC100130713, LOC100130744, LOC100132099, LOC100287290, LOC100288869, LOC100506990, LOC157740, LOC283588, LOC388022, LOC389607, LOC401040, LOC642947, LOC646903, LOC646938, LRIF1, LRRC61, LY6G5B, LY6G5C, MAP6D1, MIR148B, MIR15B, MIR186, MIR21, MIR221,
MIR222, MIR23A, MIR25, MIR29A, MIR29C, MIR30B, MIR31, MIR32, MOSPD3, MPV17L2, MROH6, MYORG, NAIP, NDUFA2, NDUFA3, NFIA, NHERF1, NLGN2, NOTCH1, NPFF, NR3C2, NRARP, NT5DC2, OCLM, OCR1,
OPN1MW, OR1S1, OR1S2, OR5AN1, OSR2, OVOS2P, PAK6, PCDHB10, PCDHB18P, PDGFRL, PDLIM7, PFKFB4, PGLS, PIAS3, PIDD1, PIK3R3, PIM2, PLXNA3, PPP1R11, PPP1R12B, PPY, PRR19, PRSS40A, PRSS48, PSMB11,
PTGES2-DT, RAB3A, RASA4, RASSF5, RBM14, RGS2, RHBDD2, RHPN1-AS1, RNF122, RNF208, RNFT2, ROCK1P1, RPP21, RSKR, RTKN2, S100A3, SACK1D, SEC61G, SFN, SFPQ, SFXN5, SH2B1, SIDT2, SLC16A14, SLC25A35,
SLC29A2, SLC35C1, SLC38A12, SLC39A2, SLC43A2, SLC46A3, SLC5A6, SLC68A1, SLC9A5, SLCO4A1, SNHG1, SNHG11, SNORA16B, SNORA27, SNORA2B, SNORA3B, SNORA5A, SNORA5B, SNORA70C, SNORA75, SNORD102, SNORD116-12, SNORD12C, SNORD20, SNORD22,
SNORD25, SNORD27, SNORD30, SNORD38A, SNORD42A, SNORD42B, SNORD44, SNORD4B, SNORD50A, SNORD61, SNORD62A, SNORD73A, SNORD75, SNORD77, SNORD78, SPAG8, SPATA9, SPRR2B, STX11, SUPT20HL2, TACR2, TEAD3, TECR, TFAP2A, TFAP2A-AS1,
TMEM138, TMEM216, TMEM258, TMEM39B, TMEM74B, TMEM80, TMEM88, TMT1B, TNRC6C, TPCN1, TPTEP1, TRIB2, TRMU, TSKU, TSPAN7, TUBA4A, TUBG2, UBXN7-AS1, USB1, VAMP1, VN1R1, WFS1, ZC3HAV1, ZCCHC14, ZCCHC2,
ZFP36, ZNF470, ZNF574, ZNF578, ZNF594, ZNF667, ZNF81, ZNRD2

Gene set: Chlamydia trachomatis_human_CNDT-2 (enteroendcrine) cell line_GSE58151_microbe:269
Study: GSE58151
